Set: AD-21-WS76_1uM
Species: Homo sapiens
Database: Harmonizome dataset NIBR DRUG-seq U2OS MoA Box Gene Expression Profiles
Description: Dose=1uM, 7-(4-bromo-2-fluoroanilino)-N-(cyclopropylmethoxy)-6-methyl-5-oxo-2,3-dihydro-1H-indolizine-8-carboxamide (Novartis, 53232661)
Link: https://pubchem.ncbi.nlm.nih.gov/compound/53232661
Set type: drug perturbation
Association: gene-drug perturbation associations by differential expression of gene following drug perturbation
Measurement: gene expression by RNA-seq

Increased expression (7):
- CRYAB (crystallin alpha B)
- HSPB1 (heat shock protein family B (small) member 1)
- KRT17 (keratin 17)
- MYL2 (myosin light chain 2)
- RPS9 (ribosomal protein S9)
- RBP1 (retinol binding protein 1)
- ID3 (inhibitor of DNA binding 3)

Decreased expression (2):
TGM2, COTL1
